Gene set: 15d fluoxetine hydrochloride
Species: Rattus norvegicus
Database: Enrichr library TG GATES 2020
Set type: genes differentially expressed in rat or human cells and tissues after a compound
Resource: https://toxico.nibiohn.go.jp/english/

Genes (158):
Retreg1, Cdh11, Tsku, Slc17a2, Il6st, Pprc1, Tp53inp1, Ankrd33b, Fbxl17l1, Pklr, Edem1, Fmo5, Gpatch4, Ugt2b1, Prtg, Slc13a5, Nfkbiz, RPS4L, LOC100912602, Obp3, Rchy1, Kank1, Hook3, Lpl, Nim1k,
Prkar2a, Cdkn1a, Steap3, Tent5a, LOC102550824, GM20498, Rnd3, Gpr146, Col1a2, Slc2a1, Elapor1, Esrrg, Tm7sf2, Klf9, Coro1a, Ugt2b34l1, Exosc3, Tsc22d3, Cyp17a1, Lum, Il1a, Xk, Thoc5, Zfp189, Pla2g12a,
Col1a1, Agxt2, Mmd2, Reep6, Gucy1b2, Nr1i3, Col4a5, Gclm, Polg2, Pkdcc, Anks4b, Il1b, Ablim3, Acmsd, Nnmt, Cyp1a1, Foxo3, Lox, Inhbe, Gja4, Adh7, Got1, Zdhhc23, Inmt, Rufy3,
Cxxc5, Usp2, Sgf29, Cd14, Zfp354a, Crybg2, Scrn1, Prkd3, Iffo2, Pdk4, Ints6l, Sh3bp5, Cidea, Eif4ebp3, Adamts1, Adora2b, Rell1, Cyp7a1, Dhfr, Enc1, Med13, Sox4, S100a8, Nfyb, Irf1,
Gadd45b, Tom1l2, Pim3, Jchain, Sgk1, Smad3, Bhlha15, Dnmbp, Klf3, Crot, Ifrd1, Brd10, Por, Nfe2l2, Ip6k2, Cdkl5, Osgin1, Hyls1, Rbm47, Lpin1, ALDR5, C2h4orf46, Pptc7, Plin2, Rtp3,
Rasgef1b, Fabp4, Lpar6, RT1-CE16, Coq10b, Bnip3, Hmgcr, Slc38a2, Cdc42ep4, Slc1a2, Aldh1b1, Spring1, Proser2, Aldh1l2, Aldh1a7, Tob2, Cyp4a8, Cyp1a2, Cfap20, Ankrd11, Spag9, Fgf21, Acer2, Skil, Slc34a2,
Atf5, Rbp7, C11h21orf91, Dusp5, Fam89a, Il6r, Nampt, Trib3
